# CPC018 A375 6H-ici-199,441 hydrochloride-10.0

Organism: Homo sapiens
Source: Enrichr library LINCS L1000 Chem Pert
Set type: genes differentially expressed after treatment with a drug or compound
Resource: https://clue.io/

Up-regulated or higher (19):
H2BC8 MPZL1 LHCGR NRG1 CCHCR1 LHX1 CCP110 KATNA1 ASB4 GZMK ACSF2 UBR7 USP22 MLN PHKA1 CLEC16A DLGAP4 KDM5B EYA2

Down-regulated or lower (20):
- EHMT1 (euchromatic histone lysine methyltransferase 1)
- TNFAIP8 (TNF alpha induced protein 8)
- CUL4B (cullin 4B)
- FUBP1 (far upstream element binding protein 1)
- CCR3 (C-C motif chemokine receptor 3)
- CACNG4 (calcium voltage-gated channel auxiliary subunit gamma 4)
- GYPA (glycophorin A (MNS blood group))
- FBXO21 (F-box protein 21)
- ARRB2 (arrestin beta 2)
- LRRC15 (leucine rich repeat containing 15)
- PRB1 (proline rich protein BstNI subfamily 1)
- PMAIP1 (phorbol-12-myristate-13-acetate-induced protein 1)
- CFAP68 (cilia and flagella associated protein 68)
- ASAP3 (ArfGAP with SH3 domain, ankyrin repeat and PH domain 3)
- SBSPON (somatomedin B and thrombospondin type 1 domain containing)
- HCG4 (HLA complex group 4)
- PPAT (phosphoribosyl pyrophosphate amidotransferase)
- ASS1 (argininosuccinate synthase 1)
- NOP14-AS1 (NOP14 antisense RNA 1)
- CLOCK (clock circadian regulator)
